# BRD-K30217326

Organism: Homo sapiens
Source: Harmonizome dataset LINCS L1000 CMAP Chemical Perturbation Consensus Signatures
Set type: small molecule perturbation
Association: gene-small molecule associations by differential expression of gene following small molecule perturbation
Measurement: gene expression by L1000 assay

Increased expression (233):
ABCG1, SSPN, PTPRF, TP53AIP1, ARNT2, DGKA, LAMB4, SSBP2, PDZRN3, MAP3K7CL, EGLN3, CRIP1, DLX4, SOX30, EFNA4, TCP10L3, OPRM1, ZNF112, IGSF3, MGST2, PHKA1, ITGA5, EXT1, TBX1, COL19A1,
FAT1, TRIM2, MATCAP2, CABIN1, ASPHD1, PTPN13, AGFG2, RBFOX2, C17orf75, TSN, PSMB8, H2BC5, ZDHHC8BP, F12, ACD, FGF12, IFI16, GATA4, IFT140, PLEKHS1, MMP11, METTL25B, GNG12, CIAO3, POPDC2,
ATP1A2, PRKAG2, FAM114A1, PGK1, MED12, PTPRK, NBR1, COMMD3, ZNF334, FLT3LG, ECH1, NEK7, CELSR1, TRIM45, LAMA4, ANGPT2, S100A4, MAB21L1, FOXF2, TUSC3, GALT, WLS, IGFBP3, ZNF177, DDX17,
PAGE1, FOXD1, BCKDK, ANKH, MPPED2, CRYBA2, ZNF287, SLC16A10, ERBB3, ARL15, CLK2, ARSJ, RGL2, CBX1, COL7A1, CAMK4, NPY2R, GGA2, ERBIN, FZD3, ANKRA2, LINC01278, PXDN, APOBEC3C, ARFIP1,
RND2, GRIK2, DNMT1, DOCK10, HCN4, DKK3, NDUFA6, PLP2, IQSEC2, ATP10D, CST5, KIRREL1, RPE65, MN1, HTR7P1, HAPLN1, AFAP1, ENAH, ESRRG, COL1A2, LGI1, ZNF532, ODAM, TRPM8, WNT5A,
ADRB1, PRSS12, EN1, GTF2H2B, GREM1, PRR16, GOLGA2P5, H2AC6, RPGRIP1L, BGN, NDUFAF3, PEX11A, SNX13, HSPB3, NONO, DDX25, CYP39A1, CEMIP, NAGK, FZD7, PSG5, ZFP30, EPHB4, MYO9B, SMARCD3,
CBY1, TM4SF4, BMPR1B, ZNF214, SMAD6, MAP3K6, NLRP1, KLHDC2, ADAM12, SPTLC3, ZFP2, ADAM8, SYNC, KCNIP1, MYOT, CSPG4, TCIRG1, POPDC3, ROR2, TDRD1, MINAR1, ZNF750, LIMS1, DOCK1, PXMP4,
CLNS1A, ELOVL4, UBASH3A, SIRT4, LRRC31, RAN, HNRNPA2B1, SPEG, F8, CDH13, FHOD1, ATP1B2, COL6A3, CBLC, NBEA, HEMK2, HSBP1, TAGLN2, HNRNPH1, GPD2, CAMSAP2, GJA1, GABRR1, UNC93A, TMCO6,
DYNLT1, TMOD2, LSP1, SNX16, STX4, SEC14L1P1, POM121L9P, ATXN1, NECAP2, PGAP1, TKTL1, LCT, ZMYND8, PDC, HLA-DPA1, CLEC2D, PLAAT1, ANG, GMIP, TAF7L, HNRNPR, FOXL2, SH2D4A, ZFP37, ZAP70,
GRIA3, ZNF573, SMR3B, SEC14L2, CXXC4, CORO2A, RNH1, INHBB

Decreased expression (221):
MSRA, KIF5A, MS4A3, BTN2A3P, IL22, URB2, PTH1R, DGCR5, NPHS2, SLC22A6, F11R, PPP2R2A, IL33R, CIT, SLC24A3, CSF3, VRK3, ARPC5L, SLC6A13, BPI, SLCO4C1, RGL1, SLC2A9, CHD7, PIK3CG,
GLDC, MMP8, CEACAM8, RBBP8, CDH3, ANXA3, RPIA, UTP20, AJAP1, EHD4, AREG, MMP17, SELP, DNAAF8, MCTP1, PAK3, PGLYRP1, IL18R1, DEFA4, OLA1, TCN1, REN, CHRNB2, GMEB2, TTC27,
SERPINB10, ALAS2, GBA3, DMTN, RGS6, SLC4A1, PRY, SNCA, RAP2A, RAB35, AMPH, MANF, ZNF124, USP14, NYX, ARHGAP19, SLC66A2, KLK12, SYT1, OR2S2, ATP6V0A2, ADGRG3, HDC, SLC27A2, DYNLL1,
NINJ2, KCMF1, SATB2, KCNJ15, AHSP, HOXA5, EPHA4, RAP2B, UBE2S, GCA, TAL1, BUD23, PTGER4, RNF208, SLC5A2, AOC1, DDAH1, STRN, POLQ, ENOSF1, GAREM1, TMCC2, RTN3, DNAH3, C10orf95,
CHRNA10, MADCAM1, TBX19, MMP9, BLK, TUBB3, MUL1, PRDM1, ZNF473, KLC2, NPY1R, TMEM151B, RNASE3, AKIRIN1, PLEKHO2, DRICH1, HBBP1, SPP1, XPNPEP2, GPR50, SIGLEC5, STIP1, SLC7A2, SRPRA, NHLH1,
DFFB, HPD, TRIM37, PARM1, MIR124-1HG, AFG3L2, GPR137, IL18RAP, STIL, ZNF592, CORO2B, TNFAIP6, BHMT2, DSCAM, PTGDS, LMTK1, GEMIN7, SLC25A38, FZD4, SNIP1, SELE, RIPK2, PHTF1, PEBP1, DDIT3,
PIM2, MRPL44, RBM19, ADGRA3, TRPV5, SEM1, PRG2, MNDA, GLYAT, KCNQ3, SIAH2, MAPK13, RPL11, FOLR2, NUDT4, BCORL1, GPRC5D, CAMP, EBF2, PEAK1, EPB42, BCL2, IGSF1, EFNB2, ENTPD7,
TMEM183A, CCND3, ING3, ATP2B3, DCP1A, CYRIA, CALB2, TXNRD1, EEF2, AURKC, GNB1, RAB6B, RRAGC, CADM3, HMCES, MOAP1, MTHFD2, PTPRN, CSTF3, PUM3, TRAF6, RMDN3, SERPINI1, TOB2, RDH14,
CCNJ, CEBPE, PLPBP, S100P, PIP5K1B, CENPO, CDKN2D, DNAJC3, CDC42EP2, GFRA3, PPM1D, DNAJC6, LAT2, BORA, LGMN, TAF5L, SETD3, CNNM2, VCAM1, P2RY14, HOXA1
